# RMC-6236_A498

Organism: Homo sapiens
Source: Harmonizome dataset Tahoe Therapeutics Tahoe 100M Perturbation Atlas
Set type: drug perturbation
Association: gene-drug perturbation associations by differential expression of gene following drug perturbation
Measurement: gene expression by RNA-seq

RMC-6236 perturbation in A498 cell line (Tahoe Therapeutics)

Increased expression (100):
- FTH1 (ferritin heavy chain 1)
- KYNU (kynureninase)
- PLOD2 (procollagen-lysine,2-oxoglutarate 5-dioxygenase 2)
- FTL (ferritin light chain)
- TXNRD1 (thioredoxin reductase 1)
- MYH9 (myosin heavy chain 9)
- CRIM1 (cysteine rich transmembrane BMP regulator 1)
- PBX1 (PBX homeobox 1)
- EXT1 (exostosin glycosyltransferase 1)
- ZSWIM6 (zinc finger SWIM-type containing 6)
- PDLIM5 (PDZ and LIM domain 5)
- PALLD (palladin, cytoskeletal associated protein)
- SFTPA2 (surfactant protein A2)
- CSF1 (colony stimulating factor 1)
- PLIN2 (perilipin 2)
- ENAH (ENAH actin regulator)
- B2M (beta-2-microglobulin)
- TLE4 (TLE family member 4, transcriptional corepressor)
- HSP90AB1 (heat shock protein 90 alpha family class B member 1)
- NFE2L2 (NFE2 like bZIP transcription factor 2)
- ALDH1A1 (aldehyde dehydrogenase 1 family member A1)
- RNF213 (ring finger protein 213)
- CP (ceruloplasmin)
- EEF2 (eukaryotic translation elongation factor 2)
- RPS2 (ribosomal protein S2)
- MBNL1 (muscleblind like splicing regulator 1)
- IFI44L (interferon induced protein 44 like)
- STAT1 (signal transducer and activator of transcription 1)
- VPS13B (vacuolar protein sorting 13 homolog B)
- PALM2AKAP2 (PALM2 and AKAP2 fusion)
- PHLDB2 (pleckstrin homology like domain family B member 2)
- HIVEP2 (HIVEP zinc finger 2)
- GPC5 (glypican 5)
- PPP1R15A (protein phosphatase 1 regulatory subunit 15A)
- RPL12 (ribosomal protein L12)
- INTS6 (integrator complex subunit 6)
- ARID5B (AT-rich interaction domain 5B)
- SLC4A4 (solute carrier family 4 member 4)
- SP100 (SP100 nuclear body protein)
- MYL6 (myosin light chain 6)
- MYOF (myoferlin)
- MBNL2 (muscleblind like splicing regulator 2)
- SLFN5 (schlafen family member 5)
- SEMA4A (semaphorin 4A)
- IMMP2L (inner mitochondrial membrane peptidase subunit 2)
- SKAP2 (src kinase associated phosphoprotein 2)
- NFE2L1 (NFE2 like bZIP transcription factor 1)
- SLC7A11 (solute carrier family 7 member 11)
- ZBTB41 (zinc finger and BTB domain containing 41)
- CLIP1 (CAP-Gly domain containing linker protein 1)
- PCBP3 (poly(rC) binding protein 3)
- DSCAM (DS cell adhesion molecule)
- RBPMS (RNA binding protein, mRNA processing factor)
- ZBTB20 (zinc finger and BTB domain containing 20)
- RPS4X (ribosomal protein S4 X-linked)
- HSP90AA1 (heat shock protein 90 alpha family class A member 1)
- MGST1 (microsomal glutathione S-transferase 1)
- TUT7 (terminal uridylyl transferase 7)
- MX1 (MX dynamin like GTPase 1)
- IGFN1 (immunoglobulin like and fibronectin type III domain containing 1)
- SAA2 (serum amyloid A2)
- CDH6 (cadherin 6)
- ATF3 (activating transcription factor 3)
- SPTBN1 (spectrin beta, non-erythrocytic 1)
- AHNAK (AHNAK nucleoprotein)
- GBP2 (guanylate binding protein 2)
- PCMTD1 (protein-L-isoaspartate (D-aspartate) O-methyltransferase domain containing 1)
- PLK2 (polo like kinase 2)
- TGFB2 (transforming growth factor beta 2)
- ABLIM1 (actin binding LIM protein 1)
- ADAR (adenosine deaminase RNA specific)
- NPM1 (nucleophosmin 1)
- KLF6 (KLF transcription factor 6)
- FNIP2 (folliculin interacting protein 2)
- NNMT (nicotinamide N-methyltransferase)
- FHL2 (four and a half LIM domains 2)
- DNAJA1 (DnaJ heat shock protein family (Hsp40) member A1)
- RNASE1 (ribonuclease A family member 1, pancreatic)
- PLSCR2 (phospholipid scramblase 2)
- GLIS3 (GLIS family zinc finger 3)
- CHMP5 (charged multivesicular body protein 5)
- ST3GAL1 (ST3 beta-galactoside alpha-2,3-sialyltransferase 1)
- SIK2 (salt inducible kinase 2)
- LPP (LIM domain containing preferred translocation partner in lipoma)
- RPS7 (ribosomal protein S7)
- GABARAPL1 (GABA type A receptor associated protein like 1)
- ARRDC3 (arrestin domain containing 3)
- AKR1C1 (aldo-keto reductase family 1 member C1)
- IDH1 (isocitrate dehydrogenase (NADP(+)) 1)
- SPTAN1 (spectrin alpha, non-erythrocytic 1)
- EEA1 (early endosome antigen 1)
- RACK1 (receptor for activated C kinase 1)
- CANX (calnexin)
- EPAS1 (endothelial PAS domain protein 1)
- ATP2B4 (ATPase plasma membrane Ca2+ transporting 4)
- GFPT2 (glutamine--fructose-6-phosphate transaminase 2)
- ATF4 (activating transcription factor 4)
- RPL26 (ribosomal protein L26)
- TXNIP (thioredoxin interacting protein)
- PTPRK (protein tyrosine phosphatase receptor type K)

Decreased expression (100):
IGFBP3, CD44, VIM, NDRG1, CXCL8, KCNMA1, FRMD4A, RAI14, GAPDH, RTN4, TRIO, UBA6, ZC3HAV1, NAV2, DCBLD2, TMSB10, ITGA3, DIAPH3, SCD, CALU, ABCA1, ATP13A3, ASPH, RAB1A, NUFIP2,
KPNB1, ABTB3, PHLDA1, CDCP1, P4HB, HLA-B, CTSD, SERPINE1, TANC2, AGAP1, FMNL2, RUNX1, IARS1, PKM, RICTOR, CADM1, CD82, RPS6, PTBP3, ZCCHC7, UGCG, PABPC1, FAM107B, PTK2, NOP58,
SPAG9, PTMA, MARCHF6, SLC5A3, PDIA3, OSBPL3, UACA, GNAS, RBM39, POTEF, SRPK2, MAP4K4, RRM2, PALS2, NUCKS1, TPST1, ANKRD11, PFN1, ARL4C, RALA, EML4, BICD1, PTPN12, MRPS6, HSP90B1,
CDK6, KIRREL1, RABGEF1, ANKIB1, ACBD3, HIPK2, RAB7A, COG5, CKAP4, JMJD1C, GOLGA4, HNRNPA2B1, MTDH, PRKCA, PDE8A, RHEB, GARS1, CBX3, CLTC, HMGA1, TUBA1B, P4HA2, ASAP1, COPA, APBB2
